# SLC25A35

Organism: Homo sapiens
Source: CM4AI KOLF21J CRISPRi Gene Perturbation Atlas, Harmonizome

Up-regulated genes (242):
TREML2, DIRAS2, ZNF404, TPTE, ALOX15B, CPNE5, TCF3, TRIM72, ANGPT2, BCS1L, IL1R2, HLA-DOB, CSTA, TAS2R5, CFB, TCAP, SMPD1, CIMIP2C, SLC7A9, SLC51B, TPPP2, SPRN, H3-5, ADGRF5, CCN6,
CHADL, GRAMD2B, ANO3, PGBD4, ABCA9, OXER1, UPK3A, CYP3A43, GPR37L1, ARL13A, VWA3A, CHRNA10, SDR16C5, ATP10B, GJC3, NEMP2, SHKBP1, NPFF, SPOCK2, ADRA1B, ODF1, HSPB9, RAP1GDS1, SPNS2, SLCO2B1,
EFCAB3, RGPD8, CPA2, MYCBP, ZNF648, MED18, MINAR2, STKLD1, ACER1, ZAN, ATP13A4, SAG, BCL2A1, IRX3, SMR3B, RTP3, CD248, LRRC63, CMTM2, TRPV6, CTRC, TAMALIN, NXPH3, SOX1, ADAT3,
PARP3, GJD3, UPB1, MPND, ANGPTL8, TF, BHLHA9, POLR1B, DLK1, CXCR4, TBC1D3I, PRSS50, MRGPRE, CYP20A1, CCDC194, TM4SF4, OSGIN1, LOC124901449, SLC36A3, ADAMTS4, IZUMO1, KLC4, CACNA2D4, CDC7, C13orf46,
SPAG1, CRYGD, TRAPPC8, AZGP1, PPP1R3G, SGK2, KLHL34, LPO, GLIPR1L1, PRR18, GPR26, SHE, SMIM41, CDK20, GPR137C, SLC26A6, C8orf74, NPC1L1, COL6A6, SAPCD1, COLEC10, RNASE6, KCNF1, GOLGA8H, PCDHB11,
SERINC4, STX3, ECM1, TNFRSF14, ZMYND15, NT5DC4, ANKRD20A1, ZNF454, COL11A2, ANKRD63, ASAH2, IL36B, TTC9B, ANKRD53, ANGPTL5, IER5L, CIAO1, TDO2, ZC3H11B, ARGFX, NECTIN4, C1orf105, ITGB2, CEACAM5, PCDHGA11,
RASL10A, FCF1, CMTM5, SIGLECL1, RANBP3L, CHI3L2, ABL1, DNAJB14, HMX2, SNAPC1, ZNF98, WFDC9, CLUL1, ULBP3, CA5A, HPDL, PGPEP1L, CXCL1, ZNF474, S100A5, KISS1, SLC5A1, RGPD3, RTL9, PTH1R,
BEAN1, GIP, TAP1, HJV, HPGDS, PCDHAC2, LY86, SLC6A7, C4orf50, WNT3A, LMOD3, CITED1, GLT8D2, DRC5, SLC28A2, SCGN, HTR6, DGCR6, FOXP3, CLDN2, ERVFRD-1, PCDHB13, GH1, ADPRH, VWA1,
ATOH7, CTRB2, NPR3, FABP9, DAPK1, BIRC3, PAX6, FNDC9, HHLA2, COL20A1, H1-6, POU2AF1, THSD8, STPG3, PHOX2A, CYP39A1, BATF2, TFDP3, LBHD1, ROPN1B, NKAPL, ANKRD23, SMIM43, RNF157, PLPP4,
SIX2, OR13A1, TBC1D3B, LRRC73, TNC, MAP6, NPIPA7, TGM4, SOX12, LYPLA1, ANGPTL6, CLEC18B, ETV3L, C8orf48, PF4V1, SCIN, RBBP4
